# GSE163240 3 V 4 ENZALUTAMIDE HUMAN

Organism: Homo sapiens
Source: Enrichr library RummaGEO DrugPerturbations 2025
Set type: genes differentially expressed after treatment with a drug or compound
Resource: https://rummageo.com/

Up-regulated or higher (1377):
THAP12, RAB3IP, PPP1R14B, ACVR2A, PCDHGA5, PCDHA11, IRGQ, PCDH1, RAPGEF1, MTSS1, UBAC2, PRPF38B, ITSN1, MEN1, PTPN21, CAPZB, SIRAL1, ZNF844, CAMSAP1, NUP214, SMG9, COG5, DPH1, PI15, ZNF677,
HOXA10, IGSF3, HHAT, CARS2, SLC22A23, PARP8, MEGF9, HNRNPA0, CHCHD3, TDRD1, KDM7A, IL1RAP, IFNGR2, UBE2B, FANCE, ANKRD52, SAMD4A, ENY2, BRD3, PHETA2, IFNLR1, QPCT, OSBPL7, OLFM1, MEX3A,
APELA, WAPL, DYNLRB1, CPEB3, EXOC6, PSD3, DYRK2, SF1, PM20D2, PCSK9, ABITRAM, RIMS4, SND1, POM121, MYO10, PRKAA2, TMEM63B, RABGAP1, MAP3K20, DPF2, UBAP2, ABLIM3, FZD5, AKAP17A, POLG2,
ZNF66, SYNJ2, NAA40, NUDCD1, MMD, SLC6A17, NUB1, SMIM31, CCDC74A, TPP2, FARP1, ANKRD63, CMTM8, ZNF618, MAP4K2, SFMBT2, NDUFV3, TNIK, MYO6, FNIP2, TAF4B, DMAC2, XK, CDK14, ARHGEF37,
TCF20, RIPK4, TMEM240, ARSK, MARK2, HSPA12B, CLSTN2, EPAS1, TLX1, DDX39B, HOXA11, RFFL, MICOS10-NBL1, FGD6, ZDHHC13, ZNF501, TEX261, KCNMB3, MS4A8, PCDHB7, CCDC77, KLHL3, GPRIN2, GNAI1, TRIM13,
TOX, LEMD2, CNTRL, KISS1R, FUT4, SLC35D1, MRPL45, FAM89B, FABP5, F5, TRAPPC10, NLK, NHEJ1, CARMIL1, RALGAPB, BAZ2A, RNF41, ALDH4A1, TSPAN15, SLC29A2, NAXD, PTK2, SLC12A2, ATP6V0A2, PMVK,
ZNF675, ANKRD13B, ATP5MC2, LYRM4, GMCL1, RPL22, CDC42SE2, CNTNAP2, SYDE2, DERL1, PPP2R3A, SERP2, CDH19, MED14, CHN1, ADPRH, ZNF92, LGALSL, YAF2, ITFG2, SPTAN1, C1orf226, TCIRG1, ZNF43, EIF3C,
SPTSSB, CALU, AMIGO2, MAP7, PSMB7, IFFO2, JAM3, GJB1, PHKA1, SART1, VPS72, ILRUN, ZNF577, PDHA1, MED27, NR2F2, PROSER1, FIS1, NPM2, NUDT3, PKHD1, KCNQ2, P2RX5, POF1B, PHACTR4,
ACOT2, FAM13C, DOLPP1, HMGA1, NOSTRIN, USP9X, NEDD9, PRLR, ESYT2, HECTD4, SYCP2, PELI3, LMO7, ENG, GALNT17, MED13L, METAP2, SERPINF2, WASF3, MOGS, KMT5B, RTN1, MCU, FOCAD, PPP6C,
USP21, MARCHF6, ZBTB5, CNTN3, G0S2, RIBC2, ASPH, SNX9, DZIP1, SCIN, PLEKHF2, LTBP1, SC5D, ACAA2, SLC2A7, SLIT2, ABHD13, UBE2G1, GANAB, RFX6, KDM3A, UBE2V1, SNX4, EHMT1, AKAP5,
DNAH2, GLDC, HP1BP3, NDUFAF6, ARHGEF12, CSF1, METTL1, SLC36A4, ALMS1, SLC19A2, SPCS2, INIP, AGTR1, BRAF, HDGFL3, USP28, BCL11A, UBE3D, RNF220, GCC1, GLE1, CENPV, SIRPA, ISYNA1, CBR4,
RPS15, GPATCH8, LAMB4, RBM28, YIPF3, SLC68A1, TMPRSS4, MAP4K4, ZNF883, ZNF136, GAGE13, DIABLO, STRN4, RAD21, ARSH, RCC2, CHMP5, ZFAND4, CKMT1B, PXMP2, TMEM245, LNX1, INSM2, AFDN, PTGES,
CYP4F12, DPP3, EPS8, QSOX2, PHLDB2, ZNF681, TUSC1, GALNT15, SPATA13, PSME4, ARL2, DNM1, RBFOX2, CYP4F11, PHF21B, LURAP1L, RALGDS, UQCC2, NUMB, TOR1B, USP7, CMTM7, BCL7A, PCDHB13, STIP1,
TMEM139, GIT1, KDM2A, B3GALT5, SUSD1, TAB3, STMN3, PPM1B, ANKFY1, ARPIN-AP3S2, RPS18, PMEL, ANKRD29, ZNF418, PARP14, VPS51, ANKH, RTN3, SPTLC2, GRAMD2B, EMC1, DLGAP1, PLPP5, USP14, NMD3,
NMT1, CBR3, PIR, DEPDC7, VMA12, SSBP3, CAPN2, SYT7, ADIPOR2, SYAP1, PYGO2, AP5B1, CX3CL1, FAM3B, TMEM50A, TMCC3, VTI1B, C2orf72, INA, WASHC2A, CYB5R4, LYRM2, ZNF385B, LRCH1, SNX5,
ITPRIPL2, POU3F3, ZBTB10, ZBTB40, DENND4C, PAQR7, SIDT1, ARHGAP28, COA1, AKAP12, CHMP4C, HSDL2, COCH, B3GALNT1, ZNF676, B3GNT5, TMSB4X, EEF1G, PNRC2, VPS36, HCN2, SMOX, VCF2, HBEGF, MTIF2,
ARHGEF38, NARS2, ELP2, MEF2A, NKX2-2, IKZF2, PPP1R13B, UBE2Q1, ALG8, SCAF4, CCT7, MTFR1L, ZBED1, LMBR1, URB1, NCK2, SH3PXD2A, PTPRA, DNAJB6, RBM33, FAM171B, LRIG3, TMBIM6, GGNBP2, DACT2,
ZFP37, GPD2, TRAF5, BUB1B-PAK6, CTNND1, SLC25A28, SH3RF3, FOXP1, SYPL1, HSD17B12, DOP1B, RGPD1, WLS, GSK3A, PHC2, ZNF443, CPLANE1, LAMB1, CRY2, ZFP62, RIPK2, MFSD6, TJAP1, ABL1, CTNND2,
SLC44A4, RPL23A, PRRC2B, UCHL1, AGR2, HNMT, MRRF, TCF7, KDM1A, AVPR1B, SLC44A5, KIF5A, DNMBP, VWA5B2, CD163L1, DSTN, UNC13A, ZNF608, YEATS2, SLC38A1, SRC, KCTD12, CTPS2, PAPSS1, PROCR,
RHOT1, ANKRD10, EPHB6, DCAF17, CHUK, KIF21B, RASSF10, CRABP1, PCDHA12, PPM1K, ZNF436, HTATIP2, XRCC1, FKBP15, MEST, RIOX1, BEND4, UBA52, PCDHB5, KIF20B, HENMT1, C6orf62, ABHD12, KLRG2, FKBP2,
AKAP7, CMTM3, MTOR, MLLT3, SPTBN2, FBXO25, CEP85, MATK, CCDC74B, RBP4, MMS19, HAO1, KLK2, PPP4R1, UBAC1, RNF39, INPP1, TFCP2, SMARCD1, TM9SF3, FTL, DLX1, C9orf78, SLC60A1, PHF20,
SYNRG, DEDD2, SLC25A43, SLC1A2, CAMKK2, NEK3, TBX18, PIGO, MYEF2, ZNF85, RPS6KA3, SSTR1, RPS10, BACE2, FMNL3, ZNHIT3, KLC3, SH3RF1, WBP11, RPSA2, DIRAS1, PGM2L1, NAPSA, PTGER2, LEMD3,
NDUFB9, PHF3, KIF5C, PABPC1, MSL3, LINGO1, SCML2, CCT4, AK8, MYL12B, FAM222A, HNRNPUL1, H2AZ2, LRRC8A, HMGXB4, EDARADD, BCL11B, ATF7, UBE2G2, PDIA4, UBL3, RAI2, GPRIN1, SNRPB2, PLS1,
MYO1B, SOX9, ZNF814, NAALADL2, DDOST, UBE4B, MKRN1, RPS19, TRMT112, TOR1A, KLHDC7A, AKAP8L, CRIM1, LIN28B, KMT2D, MAPK9, CALM2, TRAM2, CLINT1, PDXDC1, GORASP2, GJA3, PAX9, RNASEH2C, CASP2,
PODXL2, MAPT, GRID1, SPIDR, SF3B1, UBE2R2, ZNF207, MAP3K7, PRKCH, ATP6V1G1, RALGAPA2, CELSR3, ECPAS, WASL, PBX3, TRIB1, CC2D2A, SLC35B2, PACS1, UTY, RAB36, MCAM, ZNF704, HSBP1, GALNT3,
ZC3H12C, MRPL48, KDELR1, SPINK5, ZFHX4, NKX2-1, ZNF609, FANCL, MCM3AP, PUS7, DLGAP4, PRPF8, WDR83OS, HEATR3, UGT8, PLA2G4C, ABCB7, BMPR1A, KLKB1, RNF38, STK24, AKAP13, CDC26, SET, HNF4G,
ANKRD33B, DCAF13, LGR4, DDI2, KTN1, TMEM216, LRP11, WASF1, WNT3, ELOVL7, MAP1LC3A, ITGA9, TYW1B, C6orf136, ACTR1A, H1-4, DYRK1A, ARGLU1, ARHGEF7, NKX3-1, TIAM1, CUTC, POGLUT3, PPP3R1, XDH,
ADARB2, SIX2, B4GALNT3, PTPRN2, GALC, FUNDC1, CDC50B, HIF1A, FMO5, YES1, BCO1, RPL9, SMPD3, ARL15, RNF145, NHLRC1, NRIP2, ZNF395, CHRAC1, TENT4A, SLTM, RAB2A, ATXN2, SPINDOC, RPL11,
CKMT1A, SIM2, S100Z, C19orf44, GAPVD1, AARS2, SLCO5A1, KMT2A, SLC35F5, PI4KA, HNF1A, RPL37A, PRDX5, HSD17B11, PDCL, EIF2S3, LIPH, ZNF556, MYZAP, MLXIP, H2BC9, NSD3, RPS10-NUDT3, SMYD5, UGCG,
ZIK1, GHDC, PRNP, SERPINH1, ADIRF, NME4, ZNF594, SBF2, LRAT, FBXO21, SLC37A3, ARID1A, ALDH1A1, ATP2A2, AREG, UBAP1, SMAD4, SCYL1, RASSF8, SDHA, AFF1, ADRB1, NRXN3, ZRSR2, BSPRY,
SYT17, RPL6, PABPC4, ESRP2, SHLD2, BRD8, IGFBP4, NT5C2, PAPOLG, ARHGEF10L, FYB2, CCDC142, CSNK1E, UBR4, SNRPA, NSFL1C, SPTBN1, DPYSL3, LHX6, ACTR2, TAF4, CRHBP, C5, SLC45A3, AMOTL1,
BLOC1S1, RGS11, PRKCA, RBMS1, IFT20, XKR7, SLC25A13, DOCK4, PSMF1, NDUFA8, MACF1, KAT5, GTF3C5, HSH2D, PLEKHA7, SORBS2, ZNF7, DHX57, SOX7, SQLE, GSTM4, TMEM87A, ZC3H13, NIN, ZNF180,
ATP2C1, GLS2, TRIM27, UVRAG, LRRC1, ATRN, ZNF22, CLPB, CTDSPL, CTNNAL1, LMTK2, ZNF619, SEMA3E, TMSB15C, STARD3NL, SH3BGRL3, MRPS35, STK35, IQGAP2, SMPDL3A, PHTF1, USP25, INPP5K, ZNF462, ECE1,
RAB14, ZNF664, DYM, PDZRN3, TBC1D4, HYLS1, BLOC1S3, PAX5, TPSG1, SHROOM2, RNF157, NFIB, ADAR, SUMO2, CRLS1, ZNF541, FAM217B, SF3B2, PLPP6, SMIM7, KIAA0408, MXD1, PLEKHA5, SCNN1G, NIBAN1,
MCIDAS, ARAP3, LDLRAP1, FNBP1L, PROCA1, KCNH2, KIAA1549, FBXW11, OTUB1, ELOA, NOTCH2, CCNJ, ZNF100, ZNF385A, GTF3C4, BANF1, PLCB3, ELF5, VKORC1L1, SLC23A1, AATF, CHRNB2, PARVA, RCN1, DENND1A,
OSBPL10, DGUOK, ZNF273, CPNE4, ZBTB18, IPO7, TMEM45B, RPL7, DCAF12, MERTK, RNF149, KCNK15, CHFR, TMSB4Y, CCDC160, LANCL3, MSH2, TMEM123, ALDH5A1, RNF10, TSPAN13, BUD31, CD24, EPCAM, ZNF292,
NXPH2, PRKX, CDKAL1, ATP2A3, CIZ1, ORC3, SDR42E1, CSNK2A2, COXFA4L3, ARAF, SELENOP, ACE, MTREX, TP53BP1, TBC1D15, EXPH5, SHC1, PTPRK, PBLD, MTRR, C6orf89, FAM219A, TMCO4, ZNF473, N4BP2L1,
ERAP2, IMMT, RAD23B, MRPS6, KCNQ1, DLG1, RARS2, RCE1, MAP2K5, DTX3, TXNDC16, FZD8, EP400, MKKS, ANAPC15, PHGDH, ZSCAN1, PPP1R11, DDAH1, MAF1, TBC1D3D, SPICE1, MAP3K4, ZNF506, RPL27,
SCCPDH, ACSS1, KIAA0319, GARRE1, C1orf115, TTF1, ABCF1, RNF19A, CEMIP2, SLC7A2, GMNN, ZNF835, GOSR1, RPS24, RAP1GAP, ZSCAN9, GPR107, ZNF737, ANXA10, RPL37, RAB11FIP4, SLC39A6, PTTG1IP, ZNF184, KDM3B,
LUC7L2, GOLM1, TET3, LRRC37B, KDM5D, ADAM7, MRPS10, TOP6BL, TEX11, CANX, BAD, OFD1, AURKAIP1, VSTM2L, CTDSP2, ONECUT2, FAM13B, TMX4, PXDN, RIGI, RAB27B, MOB1A, LBR, CYRIA, EHD1,
RIMBP2, ERC2, ELOVL2, FEV, GNAQ, ITGA6, CDON, RPL35, TRIM24, TRIM32, THOC1, MCCC2, TLCD5, SSX3, RMC1, ROCK1, CAPN5, AKR7A2, YY2, RAC2, RAD51D, RPL31, ZNRD2, NOC3L, PPP1R3C,
COQ7, RELA, RIOX2, MNX1, DHRSX, ELAPOR1, CREB3L2, SYVN1, ABCB9, ID4, TM9SF2, RETREG1, MAN1C1, ENOSF1, GOLGA2, COTL1, TTLL4, XRN2, EVA1B, PPIL2, TBC1D8, RPL27A, STXBP6, LRTM2, EIF1AX,
TNFAIP2, SVIL, UTRN, PDLIM4, PAG1, HSD17B6, CLPTM1, SP5, YIF1A, LRRC31, KIF13B, CD55, PLD6, RERE, WNT8B, MCFD2, PDE4DIP, USP34, TMPRSS11F, UNC80, RAB1A, C16orf86, TTC39C, PSIP1, UQCC1,
NCKAP5, PKN1, H3C7, NAP1L5, EPB41L4B, LIMA1, RAP1B, SRI, PTPN1, VEGFB, ELAVL3, HGD, DST, GPX3, RPS6KB2, MAP3K21, MYCL, C1orf116, PALM, ERP27, CDKL1, TRIO, MYO1D, PHF19, ZNF738,
RPL18, BCLAF3, PPP1R3D, CD44, CIMAP3, NOM1, GPR149, MTCL3, ELAVL2, PIGA, EML4, FRMD4A, MPZ, TMEM98, RPS20, MAPKAP1, FBXW2, TSPAN17, EPB41L5, CA5B, ASXL1, ADGRB1, METRNL, ZMYND8, ZNF311,
ACTL6B, RAI1, RPS3, UBE2H, ARHGAP32, SKIC3, YKT6, CNNM1, PPP6R3, SLC10A5, SDK1, ENOX1, RPL7A, INSR, COX8A, P3H3, AKIRIN2, GPX4, CLPX, COX15, DDX10, MPHOSPH10, NTM, UTP6, UBOX5,
PRKCE, AHCYL2, TFCP2L1, SMARCE1, IGF1R, TEAD1, WDR97, TSPAN8, TLK1, CNOT6, SMIM28, SLC17A4, RHEB, TLN1, SMU1, AP1S2, CDAN1, BRMS1L, SLC4A10, CD46, NCAPD2, SAAL1, MTUS2, EIF5A2, RPS6,
PTBP3, SLC40A1, TADA2A, CRYBG1, CLTA, FAM222B, GPR137, ZBTB9, PKMYT1, RIPPLY2, FUCA2, PUS7L, ACER3, TOR2A, B4GAT1, CNNM3, GUCY1B1, SLC39A9, PPP1CA, PCMT1, PLEK2, MST1R, KLRC3, SLC35F2, MMP28,
RPS17, RAB1B, KIAA1958, LONP1, AKR1C3, PROC, FNDC4, KIF20A, ZNF75A, DNM1L, PKIA, CXADR, GALNT11, CYBB, ATF6B, RCL1, LUZP1, CRISP2, TNFRSF18, KIAA1217, PHLPP1, RBM4, SYT12, MACO1, LDHB,
MTMR2, GAREM1, UCP2, BAK1, RPL41, RPS27A, GPRC5D, TSPAN9, TMEM178B, ZNF146, RPS26, CACNA1H, RBM4B, ZBTB26, HOXA9, CGNL1, MED20, ATP8B1, SLC38A11, PPM1E, LRRC4, VPS54, PIAS1, BRIP1, ZNF69,
RSBN1L, HS6ST2, P2RY1, TMSB10, REEP1, FLAD1, ATAD1, CMBL, EPDR1, ECSIT, SELENON, PTPN3, FREM2, NDUFB6, PRDX4, TMEM205, CDK5RAP2, RBM15, COG3, ZNF93, RGS17, PCDHB3, LXN, SYTL5, DSC3,
ZNF253, EIF2S3B, RAB20, AKAP9, CTBP2, CAMK2B, SINHCAF, MBOAT1, AKT3, USP5, ANKRD13A, SGMS1, ZFP3, RXRB, CHD1, SOX5, RHOBTB3, TMEM135, ALAD, PDE8B, CDK5R1, QNG1, INSM1, PRXL2A, BIRC3,
ATP1A3, EMILIN2, GRIP2, ZNF560, PPM1H, ING1, PLCE1, CFLAR, FUBP3, HMGN4, ZNF785, CDK2AP2, AGK, ARHGEF3, VCP, SMARCC1, RBM18, LNPEP, CUX1, DDAH2, RPUSD4, ZNF799, CYRIB, BMP8B, PHYHIPL,
RPS4X, AKNA, TXN2, CASTOR2, LYN, CD99, PLBD2, NFU1, ZZEF1, HOMER2, UBE2J1, LAMA1, STRN, BICC1, CRLF3, ZNF630, KDELR2, S100A10, GRPR, FGFR1, PUDP, RPS4Y1, PIGU, DIP2B, SPAG16,
ECHDC1, XRRA1, IPO5, FIBP, MTAP, RALA, SENP6, AFTPH, PITPNB, DCTN3, PPP1R26, UHRF2, BTRC, MAPK8, CHGA, FBF1, SMIM29, TSC1, AKR1E2, DENND1B, RING1, CHKA, MRS2, GNG4, LIFR,
HMGCS1, NPIPB15

Down-regulated or lower (1310):
AP2A1, ZFP36L1, ANTXRL, MYOZ1, ANXA9, PLXNB3, COPS8, HSD3B2, PTH1R, CSTF2, CDK6, ZNF648, SLC4A4, MYADM, DNAAF3, GAGE2E, PHLDA1, BAHCC1, RIT2, AJUBA, LYNX1, MBD5, PABPC5, RNASET2, EDN2,
IRS4, ENO3, TAF11L11, PRKAR1B, COL4A5, ELMO3, TNFRSF19, SARS1, USP17L2, NR1H3, ENO2, NEXMIF, TCEAL6, TMEM14B, PRAMEF12, LRPAP1, ACP6, SEPTIN6, TM7SF3, ZNF346, TNFRSF10C, ATP10A, RNF182, ADHFE1, ACAP1,
CYSRT1, SESN2, ZDHHC7, ARHGEF17, GLP1R, ARG2, THTPA, OR51E1, MRPL23, NUDT12, SYCP2L, FTCDNL1, SPRY1, FTH1, PTBP2, HSD11B2, IFITM3, RANBP9, POLG2, TSPYL2, SPINK2, FBXO9, PHOSPHO1, DIO3, STAC,
RUSC2, MORF4L2, PACSIN3, NINJ1, APOBEC3F, ZC4H2, TSGA10, QSER1, NLGN4X, CDKN2C, TAFA5, ANK3, SAMD8, IFI6, KAZN, SLC22A17, BEX3, HPS1, MORC4, POTEC, NEGR1, CSMD1, ARF1, HMCN1, MICA,
TFG, SLC38A12, TBC1D1, NRBP1, NFIX, VCX3B, DDX43, ERBIN, ITPRID2, MAP3K12, BCAS1, TMEM185A, ITGB4, MYLK, DAGLA, BLVRB, STK10, INTS6L, ESYT3, FOLH1, AK4, CTSC, STK26, COL22A1, SCAMP1,
PPP2R2A, TAF9B, SEC61B, PCDH15, ZNF678, CYB5D1, JAKMIP3, DUSP22, BCL7C, PPP1R3F, SLC7A8, MAGEA2, VGLL4, CCDC106, PCDH7, PARP3, HS6ST1, ADAMTS1, ATP10D, PSMD10, TMEM125, VIPR2, SVIP, HOXC12, GHITM,
UBL4A, ZNF717, ATP11C, SLC25A20, TTLL3, ZBBX, IFI27L2, DNM3, DLG5, DGKH, TRIM49B, POLN, RFPL4AL1, CALD1, CLSTN1, SOX11, DCAF6, SERPINA3, SNX33, PRMT9, GPR155, CAPN13, ELP6, EDN1, FSIP1,
F8A1, IGIP, PEX5, GUK1, UVSSA, PRIMA1, MRAS, OAT, PPIC, XIAP, DDIT3, FAF2, COPA, EPHA3, TPMT, GUCY1A1, NAP1L2, CD83, PGA4, SLC22A14, EXOC8, SYN3, TLE6, TTYH2, RNASEK,
A2ML1, TOMM7, NPIPA8, TRIM38, SEMA3C, SELENOK, CUL4B, CYP1A2, PLPPR1, EXOC7, MAGEF1, CACHD1, ACADVL, NOL7, LOC100288966, SNRNP48, RNF216, GOLGA6B, NHSL3, PTPRM, COL5A2, GPR63, TSEN2, SLC16A2, RDH12,
SEC23A, ZNF251, CRACD, XPC, SLC10A3, RNF11, TWIST1, TBC1D8B, NPIPB6, CHCHD10, PRDM6, HSD3B7, CPNE2, ATP2B4, VWCE, TMLHE, STK33, TMEM184A, RHEBL1, ZNF189, PGK1, IGF2BP3, ADGRL3, ADAMTS12, TK2,
SYNGAP1, CDC42BPA, RBKS, HEPHL1, IFIT2, NRP1, CX3CR1, SNX8, SLITRK6, HLF, LGI2, MIPEP, SDSL, METTL23, ARFGEF1, NISCH, CAMK1D, ATRAID, EPB41L1, VSTM2A, BMPR2, BEST1, FAXDC2, RIDA, EDEM1,
NOTCH3, SLC7A5, TMEM217, CSAG3, PDGFC, BCL11B, KLHL20, BCHE, SCO2, TMEM107, SLC27A5, CD163, NR3C1, TBX2, HPN, NFIA, ADM2, STARD10, DUX4, TNNI1, GBA1, FAT4, EOLA2, TMEM242, GCLC,
AIMP2, PIK3C2B, NETO1, STEEP1, MMACHC, PLA2G4A, SBSN, TP53I3, MTR, TPRG1L, TSEN34, IDNK, PNPLA3, PDE1A, THNSL2, DAG1, C1orf198, MKRN3, THRB, BTG3, ERBB2, DZIP1L, SLC33A1, MAP3K13, ACOT9,
ZNF805, FAT1, NEDD4, NMNAT2, FAIM, GPRC5B, ADCY7, NUAK1, SMOX, C13orf46, VPS45, APBA2, LRRC8D, RPL22L1, KRTAP5-3, MYRIP, MAPDA, OST4, BBS12, FAM171A1, FAM199X, IGFBP3, SLC6A8, CEP70, IKBIP,
CYB5R1, TXNRD2, ADAM23, NEBL, TLCD2, GSTT2B, PLD5, PTPRB, IL18R1, TDRD7, ST8SIA2, DBNDD1, MPP2, SERINC5, NMU, MAPK15, NEK11, AARS1, GRHL2, ARID5A, ZMAT3, TNFSF13, RBAK-RBAKDN, HNRNPH2, ZBED8,
RAB26, ZNF621, ABCD1, NXF3, DGLUCY, ANAPC4, TRIM29, CYP2C19, CARNMT1, PPP1R7, MATN2, PURA, MLLT6, BNIP3L, CHIC1, RET, PTGFRN, EIF4EBP3, MAST4, GABRE, TARS1, LRRC7, DUSP15, ADAMTS17, CXCR4,
MIS12, ERBB4, LRRTM4, DRAM1, TRERF1, ZDBF2, MAGEA2B, GLI1, LRRC37A3, C10orf62, ANKRD11, DDX5, SLC25A24, SLC35B3, OPTN, SPECC1, CES4A, MCTS1, HPR, CYP2C18, CCNH, NKAP, EDA2R, MMP16, KLK4,
ANKRD44, PRAC1, MRPL55, ACTR8, TBX3, SCNN1A, SLC6A11, FCGBP, TRIM45, DNASE1L1, SLC6A9, NMNAT3, ZNF597, KLKB1, MTX3, NBPF15, PEX11G, KLHL13, ELL3, AUTS2, ZHX2, CHMP2A, PRAME, CNTNAP4, UBP1,
PLEKHH3, GPIHBP1, BCAP31, TSNAX, MAGED4, MICAL2, SESN1, TNFSF15, ZNF780A, TNFSF4, RPL10L, ZNF83, OBSCN, LPCAT4, RASA3, ST3GAL1, MDM2, GTF2H2C, OPHN1, IKBKE, RBMS3, GRB10, TSLP, SYT9, CAVIN1,
ZNF319, SLC38A5, SERINC2, LDAH, RORC, TMED7-TICAM2, BCL6, IL13RA1, CNKSR2, CHML, PSD4, FAM184A, GULP1, TMBIM1, CLOCK, DAPK2, GOLGA8A, ADCYAP1, NKX3-2, NABP1, TMEM14A, CACNB2, PIGG, TSPYL4, FOXB1,
NVL, NFRKB, CSPG5, C1GALT1C1, TRIM49, ALOXE3, PGM2, FECH, DKKL1, CDHR5, PABPC1L, HYAL3, TWF2, MRFAP1, NPAS2, PTPRU, SLC41A1, TMEM267, RAB6C, TSPYL1, ZMYND15, ANKRD1, KCTD15, SLC34A3, BRK1,
RADX, SLC16A9, FREM3, ULBP3, BEX2, ASB5, ATG4A, OXLD1, PGRMC1, PRAMEF14, HOXB9, LHFPL2, RADIL, AHI1, TCEAL1, OOEP, CETN3, FYCO1, SOX8, NEURL1B, CYP2E1, TCF7L2, VMA21, TNFRSF1A, SELENBP1,
LAMTOR2, CBX6, JDP2, CLDN10, SPATA18, MPV17L, EOMES, SLC3A2, LRFN5, ADGRD1, IQSEC2, COPS9, TEX2, CBLN2, BLOC1S6, PGM1, ACSS3, HIVEP2, PLEKHA2, FDXR, LMNB2, SH3BGRL, ELAPOR2, HPSE, DSTYK,
PRDM8, SEC11C, ELFN2, COL16A1, PLS3, PNMA2, ZBED11, H2AC25, ABLIM2, GPR137B, PRMT6, EPN1, PCK2, SEMA3F, LMNA, DDHD1, GLRB, TCF25, FAM86B1, TADA3, ARHGAP30, SLC6A16, KLHL1, GPC1, FERMT2,
DIPK1A, CDH12, SEMG2, CADPS2, PPARG, JMJD4, RTL8A, RFT1, SLC1A3, ASMTL, USP40, MYLIP, U2AF2, GPRASP2, EFS, NIT1, MELTF, GABRA3, PCDH11X, IL2RB, RFLNB, TENM1, KCNC2, MAGT1, SNX13,
FAM3A, KCNQ5, NR4A2, COL4A3, ZDHHC4, DCUN1D4, RAB32, CCDC47, ANO6, TLE2, APCDD1, ZNF367, EID1, DUSP9, KANK2, BEX4, MARVELD2, FLVCR2, DNAJB14, NPL, WDR44, FBXO2, GSPT2, TAFA2, MMP12,
F11R, NLRP2, PTPRG, SKIC8, XYLB, GNAI2, ADD1, GNPTAB, FLNA, MIMS2, AOC2, GPR27, NGEF, NSDHL, KCTD2, EHD3, NIPSNAP3A, LIMK1, SERPINB8, ATL1, HECTD2, CCM2, CITED2, TMEM47, AP2M1,
GPC4, ZNF778, ARHGEF6, TRIM43B, LHFPL1, NCAM2, HSD17B1, RNF113A, NEIL2, GNAS, CLN8, EEPD1, ISM2, FAM169A, ARHGEF40, ATRX, CD274, ABCG1, TENM2, C4orf33, H3Y1, GPR176, DYNLT4, LINGO4, VCX,
AKTIP, OR8G3, ZSCAN4, CECR2, MSN, PLEKHG2, IFIT1, NRG3, LRRN1, SSR1, MFAP3L, DDIT4L, SLC22A2, ETDA, MBD3L2, DNAJC7, MEF2C, SLC16A3, CMPK2, CLSTN3, NOMO3, EPHX1, HSPB1, SMIM10L2B, ARMCX5-GPRASP2,
MXRA8, KLHDC7B, HLA-C, LLGL1, LDHD, GPR158, LRRTM1, MYBL1, RPAP2, NLGN1, TNS2, OR8G5, ZMYND10, NEDD4L, NXF2, JAK2, AXDND1, MPP3, TMEM144, FAM81B, CPEB2, HMGN5, TPTE, RAB25, TSR2,
CAPN1, KLHL5, DOCK6, PIK3R3, C1QL3, FHOD1, CLDN7, USB1, SSR4, ABHD4, GADD45A, SLC39A8, STBD1, NOVA1, PPM1M, OSMR, TSPAN7, THNSL1, SHC3, ASPHD1, NUCB2, GAGE12G, HAO2, SEPTIN11, ZNF75D,
RTN4RL1, CDIP1, KRABD2, LPIN1, HOXB5, GAB3, HS3ST1, HLA-B, TRIM43, FER1L6, DCAF5, SNAP47, C16orf96, WDR72, VCF1, CYP2C9, AMOT, PLSCR3, TMEM14C, AASS, PCDHGA10, RHBDD1, DECR1, LRBA, HOXC13,
VWA5A, KCNK1, MUC4, MTX1, SETD5, PMS2, LRRCC1, TSHZ3, APOBEC3H, MDGA2, KIAA0513, CEBPG, KCND2, ATF4, ZNF581, CUEDC2, TLE1, ECHDC3, DMRTC1B, ARL6IP5, KIAA1614, GTF2H2, XPNPEP3, TCEAL9, HLA-A,
MOCOS, SLPI, PRUNE2, ASB1, GABPB2, CCDC136, STYXL2, SLC7A11, TNFRSF10B, JAZF1, ARV1, SDC3, FBXL5, GPR161, THBD, RNF180, BRDT, EPHX4, PTCD2, PHLDA3, C8orf48, MSI2, CDH15, SCD5, KDELR3,
BEX5, DUSP10, HOXB6, SLC25A14, ARHGAP9, IL1RAPL1, TMEM63A, TRIM48, FRMD6, IRF6, TENM4, HERPUD1, BANK1, FAH, ZNF334, ARHGAP44, MINAR1, AADAT, ABCC8, B3GALNT2, CFAP70, NUP54, TMEM9, PEG3, CSPG4,
ZNF540, CNTNAP3C, GFOD1, ZFAND2A, RORA, CAPSL, ZNF215, SKAP2, TAX1BP1, PPP3CA, NAA80, TSPAN6, CCDC85A, FMO4, DHX58, HFM1, SSX2IP, ACTRT3, ZNF365, GALNT14, RNF217, PDZK1IP1, GGN, ARHGAP29, CDCA7L,
ASTL, MTCL1, FRMPD1, IER5, SERPINB7, ROBO1, SLC24A3, EIF4E3, EFNA5, KDELR2, TRNT1, PTPRE, FAM219B, EPM2AIP1, MBNL3, MECP2, CARS1, NPRL2, ZAP70, FADS2, DOCK3, MAPK3, FAM237B, THPO, BASP1,
LAPTM4A, TP53TG3F, ARHGEF9, TMOD1, AOC3, MGMT, IL1RN, MAGEA6, HAX1, VANGL2, ZNF703, CFAP61, FAM8A1, TRAK1, GDI1, RBPMS2, GRIPAP1, CILK1, MAP7D3, VWDE, FBXL17, KDM1B, ATP6AP1, ZNF276, MITF,
SLC11A1, TAF11L12, ZNF488, LASP1, TTC1, AMACR, SLC25A48, NEIL1, STAG2, CTAG2, SYCP3, NCOA7, TMEM116, C1RL, IDH3G, GAGE12F, HSPA4L, CKAP4, ECI2, SNCA, RAI14, FRAS1, NAIP, HTATSF1, HTR7,
TFPT, ZP3, TGFBR3, ARPC5, UBE2A, ACAA1, ZNF454, RARG, ZNF580, NQO2, ANXA6, SHISA9, TIGD1, IL6ST, CCZ1B, A2M, TSC22D3, SATB2, TP53, PBDC1, LAPTM4B, ZNF354B, CMIP, THRSP, ZBTB4,
NRN1, F8, KDM6A, YIF1B, YAP1, SYCE3, AFG2A, VAMP7, PSPH, PTER, ITGB1BP1, CTSH, MAPK10, CD177, LAMP2, RIMKLB, SPRY3, ARMCX3, ZBTB45, SUSD5, CSAG1, TBL1XR1, EFNA3, SEC13, RPL26L1,
PABIR2, EPPK1, USP54, GALNT2, FBF1, PTPRD, PCDH10, FICD, DOK6, TG, TIMP3, FRG2C, PTPN20, ZNF460, LARS2, BMAL2, CHAC1, ALG13, TRMT61B, PDRG1, SECISBP2L, TCEAL8, DIAPH2, ETNPPL, XG,
SDE2, NTPCR, NME5, SCART1, RHOC, ALDH3A1, MAFB, CNTROB, TSPEAR, ZNG1E, USP43, CPE, OSBP2, KCNU1, ADGRB3, SEL1L3, NXPH4, WFS1, HYKK, GP1BA, ATP1B1, TRIM16, GSTA1, NQO1, SYNGR1,
CELSR2, VIM, ICA1L, MRFAP1L1, RNF187, ITGAD, RAP2C, ARHGAP42, ALOX15, MAGEA3, TRHDE, SERTM2, IRF2BPL, CYP2S1, PM20D1, SELENOM, KHK, MSL3B, CYP11A1, SLC4A1AP, FOXJ2, PMP22, ZC3H12A, ETFB, KRR1,
RHOB, SNX7, HIBADH, SACS, LRRN2, LIF, GTF2E1, KCNF1, CPPED1, CEBPA, ASS1, FXR2, CCDC146, LRATD1, MPZ, ST3GAL5, PRRG4, PLPP1, LIN7A, OSBPL3, KLF9, CDPF1, NADK2, CTNNB1, ALDOC,
BDP1, ZNF595, ARMCX6, TFE3, CFAP68, NFATC1, KIAA0232, CREBL2, NDUFA1, MTMR9, NENF, PRXL2B, GIMAP6, CFAP69, FN1, MVP, ESRRB, FAM133A, SRGAP1, RAP1GDS1, BAG3, SEMA3G, ZMYND12, UROD, SDHC,
TRIB2, EPHA5, C1orf35, MYCBP2, ESPN, SMARCD3, SEMA5A, ADCY4, CBX7, PRKD1, SLC38A3, ZNF121, ARHGEF2, HACD1, CCNQ, CMC4, PTPMT1, ATF3, LAP3, AKR1B10, ACY1, SPTBN4, THBS1, FZD1, PRIMPOL,
RTL8C, ATP12A, NSMCE1, PLEKHH1, NDP, TCEAL4, ALCAM, PHYH, CIB1, RNF213, PTPRR, RBP5, HOXB3, VEGFA, CD63, GHR, TPBG, UHMK1, NKX6-1, PCGF2, GPX8, SLC9D1, VAMP8, PHACTR2, PARP9,
HOGA1, MOCS2, MAGEA12, BTG2, CPA6, KCNK13, OCLN, S1PR3, GCG, CCNE1, SLITRK3, TRAPPC1, SEC14L2, SRR, HMOX1, IBA57, PROC, CHST15, ACKR3, DRC9, MANEA, FST, CTSZ, DHRS1, THOC2,
PYGO1, CELSR1, GDF15, MCF2L, VBP1, KLF10, APOOL, PIK3R1, C11orf71, DNAJC22, JAKMIP1, AMZ2, PLXDC2, PRAMEF8, TNFRSF10D, UCN, FBXO15, COL3A1, GNAO1, IDS, RBL2, SHC4, NCR3LG1, PTK2B, TRPS1,
MICU3, FAM174A, PEX39, ZNF532, FAM114A1, ANXA5, HIVEP1, GPER1, ATXN10, EGFR, PCDH18, EGLN3, ZBTB47, NUDT18, SERPINI1, EMD, ADAMTS19, CNTNAP3B, LDOC1, SNUPN, GDNF, GBP2, HRC, GPC6, USP32,
RHOV, SLC9B2, NUP62CL, CD68, GJD3, ADAM11, TBC1D7, ZNF516, TRIM11, SLC39A10, PREX2, PRTG, PGRMC2, MBOAT7, LUZP2, RILPL2, BRWD3, CPT1A, FOXB2, STAT3, VPS35L, PLPP2, SEMG1, HSPB8, ERBB3,
SLC45A2, NTNG2, GPA33, MRPL24, MCC, SLC6A4, VAMP2, IQCE, SACK1G, DQX1

Study: GSE163240
